Organism: Mus musculus
Source: Enrichr library SysMyo Muscle Gene Sets
Set type: genes differentially expressed in disease samples or models against controls
Resource: http://sys-myo.rhcloud.com/

Up-regulated or higher (26):
- Acss1 (acyl-CoA synthetase short-chain family member 1)
- Adig (adipogenin)
- Amy1 (amylase 1, salivary)
- Atp2a2 (ATPase, Ca++ transporting, cardiac muscle, slow twitch 2)
- Bdnf (brain derived neurotrophic factor)
- C3 (complement component 3)
- Ccl21a (C-C motif chemokine ligand 21 (serine))
- Cd74 (CD74 antigen (invariant polypeptide of major histocompatibility complex, class II antigen-associated))
- Cp (ceruloplasmin)
- CT868723.3
- Fgf1 (fibroblast growth factor 1)
- Foxg1 (forkhead box G1)
- Idh2 (isocitrate dehydrogenase 2 (NADP+), mitochondrial)
- Ldhb (lactate dehydrogenase B)
- Lpl (lipoprotein lipase)
- Lrg1 (leucine-rich alpha-2-glycoprotein 1)
- Lyve1 (lymphatic vessel endothelial hyaluronan receptor 1)
- Mt1 (metallothionein 1)
- Rarres2 (retinoic acid receptor responder (tazarotene induced) 2)
- Reln (reelin)
- Shox2 (SHOX homeobox 2)
- Slc16a1 (solute carrier family 16 (monocarboxylic acid transporters), member 1)
- Slpi (secretory leukocyte peptidase inhibitor)
- Tbx3 (T-box 3)
- Upk3b (uroplakin 3B)
- Vegfc (vascular endothelial growth factor C)

Set: MGS118 Murine diaphragm v hindlimb PMID 14681298
Study: PMID:14681298
